Organism: Homo sapiens
Source: Enrichr library LINCS L1000 Chem Pert
Set type: genes differentially expressed after treatment with a drug or compound
Resource: https://clue.io/

Up-regulated or higher (45):
ACTG1, AMDHD2, APOE, ARHGAP28, ARID5B, BAG4, BAHCC1, BRCA2, C11orf71, CACNG4, CACNG5, CCDC59, CCL25, CCR9, CCT8L2, CCZ1, CEP68, CFH, CHRNG, COPZ1, COPZ2, DDB1, DGCR11, DLGAP2, ELP4,
ESR1, FAIM, FRS2, GABRB3, GOLGA2, GTF2E2, HADHA, HNF4G, HOMER2, JPT2, LOXL1, MIA2, PAGR1, PRCP, PROS1, PTK2B, SMNDC1, SPAG7, USP14, WWC2

Down-regulated or lower (15):
- C3 (complement C3)
- TFDP1 (transcription factor Dp-1)
- AOX1 (aldehyde oxidase 1)
- DNAH17 (dynein axonemal heavy chain 17)
- RFC2 (replication factor C subunit 2)
- CENPC (centromere protein C)
- COPS8 (COP9 signalosome subunit 8)
- DOCK6 (dedicator of cytokinesis 6)
- FXYD3 (FXYD domain containing ion transport regulator 3)
- KXD1 (KxDL motif containing 1)
- ACAA1 (acetyl-CoA acyltransferase 1)
- ZNF10 (zinc finger protein 10)
- DNAH3 (dynein axonemal heavy chain 3)
- DSN1 (DSN1 component of MIS12 kinetochore complex)
- ATP6V0A1 (ATPase H+ transporting V0 subunit a1)

Gene list: CPC006 MCF7 6H-methylene blue-10.0
